(R)-Verapamil (hydrochloride)_SNU-1
Homo sapiens, Harmonizome dataset Tahoe Therapeutics Tahoe 100M Perturbation Atlas

(R)-Verapamil (hydrochloride) perturbation in SNU-1 cell line (Tahoe Therapeutics)

Set type: drug perturbation
Association: gene-drug perturbation associations by differential expression of gene following drug perturbation
Measurement: gene expression by RNA-seq

Increased expression (100):
NFAT5, PABPC1, ADAM10, TXNRD1, TOP2A, GOLGA4, RBPJ, NQO1, SMC3, TMF1, SHC1, CENPF, LUC7L3, PHIP, FLNB, BNIP3L, SET, WSB1, PRRC2C, ZBTB20, P4HA1, BRWD1, KHDRBS1, NAV2, CCDC88A,
RAB6A, TRERF1, DOCK3, AKAP9, TXNIP, MXI1, PHF21A, RNF145, ZMYM2, HSP90B1, KIF5B, HELZ, ARID2, NOP58, CCNL1, SPAG9, IBTK, THOC2, KDM3A, MORF4L2, RBM25, MT2A, GCLM, HDAC9, SETD5,
PJA2, SBF2, ZNF292, TPR, DDX3Y, SEPTIN7, FAM13A, CITED2, TOB1, SMC4, LDHA, ARL6IP1, ZRANB2, DSTN, MKI67, ELOVL5, PTCH1, LPCAT1, HSPD1, DSCAM, CALU, PHC3, RBBP6, LRBA, WDR45B,
UPF2, KTN1, CHD1, SEC23A, CHD7, TPX2, UBA6, ZNF148, RB1CC1, COPA, AGPAT5, SF3B1, CSNK1A1, ANP32B, EXOC6B, B2M, SNAPC3, TPM4, PCM1, PDS5A, PRKRIP1, DARS1, CUL5, ENO1, CKAP2

Decreased expression (100):
GAPDH B3GALT1 CPED1 PDE4B AHNAK VCL BMP10 RBMS3 INPP4B PTMA DLG1 RPL35A TPT1 HSP90AA1 RPS6 ACTG1 RPLP1 RPL34 PDE4D PDGFC HSPA5 SSBP2 CACNB4 ALDH1A2 LOC112694756
INTS6 RPS19 TNFRSF11B GLI3 RPS8 GLI2 CCND1 DIAPH3 TMSB4X ENOX1 RHOA TTC28 NBEA RPS27A AEBP2 EGFR RPS25 RPL31 RPL4 TAS2R14 SLC38A2 NCEH1 RPL19 EEF1G SLC5A3
AGAP1 MYO5C BMP2K RPL12 CRPPA FOXP1 MTHFD1L UNC13A EEF1A1 POTEF RPS13 FER1L6 LRPPRC PDE7B TM4SF1 SLC1A3 RPL11 RPL23 EXT1 RPL7A RPS21 RPS23 EEF2 ASCC3 EIF4G3
GALNT5 RPLP2 ASAP1 EVI5 RPL26 RPS24 RPL9 RPL28 RPL32 RPL37A S100A9 DPYD NFE2L2 RPS16 RPLP0 ZEB1 HSPH1 PRG2 EFNA5 TEAD1 ZNF217 GNB1 CAMKMT HEG1 S100A6
